Gene list: GMNN
Species: Homo sapiens
Database: Harmonizome dataset LINCS L1000 CMAP CRISPR Knockout Consensus Signatures
Description: geminin, DNA replication inhibitor. This gene encodes a protein that plays a critical role in cell cycle regulation. The encoded protein inhibits DNA replication by binding to DNA replication factor Cdt1, preventing the incorporation of minichromosome maintenance proteins into the pre-replication complex. The encoded protein is expressed during the S and G2 phases of the cell cycle and is degraded by the anaphase-promoting complex during the metaphase-anaphase transition. Increased expression of this gene may play a role in several malignancies including colon, rectal and breast cancer. Alternatively spliced transcript variants have been observed for this gene, and two pseudogenes of this gene are located on the short arm of chromosome 16. [provided by RefSeq, Oct 2011] (NCBI Entrez Gene Database, 51053)
Link: https://ncbi.nlm.nih.gov/gene/51053
Set type: gene perturbation
Association: gene-gene associations by differential expression of gene A following perturbation of gene B
Measurement: gene expression by L1000 assay

Increased expression (250):
CSTA, CDKN1A, RELB, OLFML2A, TNFRSF10B, KRT6A, ZNF395, MX1, NCK1, KLK10, KRT13, IFI27, CD9, SLPI, ISG15, PTPRE, SPRR3, RASSF2, ECM1, IFIT1, ARNT2, SPRR1B, XIC, TRIB3, OAS3,
H2BC12, TSPAN1, SPRR1A, FXYD3, ITPKB, TNFSF10, IFI44L, CA12, ARMCX2, GNAS, PLAT, IL1RN, LMO2, CSRP1, OAS2, PNMA2, HSPA1A, IRF9, S100P, FN1, ISG20, SULT1C2, LPAR1, PLXNB2, CDH6,
SPRR2B, OAS1, PLXDC1, MSLN, IFI6, VCAM1, CHST15, MLLT11, JAG1, DDIT3, RAMP1, CALD1, NRIP1, CALML3, PYCARD, CHAC1, GSTP1, S100A11, S100A8, RGCC, SNAI2, TRIM29, SEL1L3, SAT1, PLA1A,
TRIB2, MGLL, TACSTD2, CD63, GPR137B, FGFBP1, KRT81, UBE2L6, SLC2A10, LY6E, KDELR3, FABP4, PRNP, EGR2, EMX2, NIBAN1, EHD3, DDB2, MX2, CSTB, MARCKSL1, KRT17, TIMP1, PHLDA3, HERC6,
PRAME, AGR2, TRIM22, TIMM9, ZFP36L1, CA2, DSG3, LAMC2, S100A9, LGALS3BP, MYBPC1, SLC16A4, S100A2, KLK11, CDC25B, RAB9A, CTSV, MFAP5, BTG3, GRB7, USP18, PLEKHB1, GRN, NACC2, LY96,
KRT16, COL16A1, ITGB4, TMPRSS4, GPNMB, CD58, TP63, VGLL4, TNFAIP6, IER5, NDRG1, ZMAT3, PLA2G4C, HSPA2, PXMP2, HOPX, LAMB1, PTP4A3, LAMP2, GPRC5B, LPAR6, ACKR3, PNMA8A, IFIT3, DNM1L,
GPX1, ST6GALNAC2, LARP6, GADD45A, KRT14, SLC27A3, GSN, JUP, IL1R1, PKP1, AHNAK2, ITGA7, TOM1L1, MAP4K4, ADGRG2, ANXA4, ANO1, MELK, KRT6B, DSC2, MXRA7, SSR4, FZD10, PLAU, IFI44,
PDGFD, PDZRN3, QPCT, POLDIP2, CTSL, PLXNC1, HLA-DMB, RIN2, FIS1, INAVA, MB, DOK5, OXA1L, FABP3, MAGED1, OSBPL10, ETS1, SHROOM2, GNG11, CD99, BGN, LAMB3, NT5C2, RYR1, FAS,
ANXA10, MEIS1, RNASE1, RPL39L, VLDLR, JAK1, LRIG1, KIAA0930, ARMCX3, HDAC1, DGKD, BHLHE41, MANSC1, PLXNA1, FBN2, AHCY, SCG5, SIX1, GALNT14, L1CAM, REEP1, ABLIM1, DERA, ADAM8, BPHL,
RTN2, BLNK, COL5A3, MUC5B, ABHD3, NPAS2, H2AC6, EMP1, STC1, EYA2, OASL, FCGRT, WSB2, LGALS1, BICC1, DNAJB9, AKR1B10, TKTL1, HDAC9, ABCA1, RSAD2, UPP1, ABCG1, KRT5, FGFR2

Decreased expression (248):
MAGEA3 GMNN BAMBI RAD23B MT1E CXCL9 LMNB1 PITX3 MMP12 NPR3 MAGEA12 CCNA2 OLFM4 MYB PLA2G2A FABP1 USP7 DHDDS PTGER4 EMP3 ANP32E IL7R TFPI GZMB SORD
ZBTB16 GATA2 MT1G GAL NDNF FKBP5 KIF20A CHPT1 PODXL CCN2 ID1 GNPTAB SATB2 MACIR DHCR24 TSEN2 CDC42 MT1X ENC1 NQO2 SFTPC TMC5 GLUL AOX1 ITGBL1
FERMT2 CHIT1 SLC16A7 BAG2 RARRES1 CLDN8 LIMCH1 TAF15 DMBT1 THUMPD1 TMPRSS2 BDNF XK CXCL12 PRPF19 MT1HL1 MT1H DPY19L1 DHRS2 CROCCP2 ARL4A KRT8 CLCA1 CTSZ LZTFL1
EFEMP1 L1TD1 DNMT3B HIRA GATAD2A HSD11B1 EPAS1 CDC20 DCXR HLA-DPA1 IL7 RAB20 PPP2R1B RPIA AZGP1 GNAO1 HBD SLC26A3 DPYD POLR3G MT1F SLC5A6 IFNG FBP1 HNRNPD
RBM12B ECI2 E2F2 CHEK1 SFTPD MYRIP KRT20 CRYM NUDT21 ITK ZBTB18 VDAC1 PROM1 NMT2 RAPGEF2 AFG2B MEIS2 C1QB ID3 SF3A2 GPR171 RRAS2 APOB ZNF204P HNRNPL
HNRNPA0 DLAT DNTT JCHAIN DNAJC7 SI ORC1 APOA2 FUS NLRP2 GCG CD1E ZW10 NOX1 PLEKHJ1 EREG ADH1B TRIM36 IGSF6 SLC37A4 EIF4E SFTPB NETO2 TAF5 JARID2
CHD7 CCDC47 AXL CD96 REG3A NMU TMT1A CXCL3 RBM8A MAOB CD38 TMEM38B IQGAP2 TDP2 PAQR3 DNAJC6 NR3C2 RAP2A SNHG3 NUDT4 ADAMDEC1 LSM5 CCL4 POU5F1B PAK1IP1
CD3D PUS3 NRN1 EPHB2 SFTPA2 KRT19 PURA SFPQ PDIA3 NR2F1 POLR3E LIN7C SPTSSA NDUFAB1 FZD5 MCOLN1 SEH1L SERPING1 SLC39A8 NAT1 BMI1 RIPOR2 NAP1L2 SNCA PRKAR2B
TMA16 RRS1 NUCKS1 HSD11B2 FAM8A1 GATA3 HNRNPR COBL CHORDC1 SOCS5 FASN BCLAF1 ZNF804A TGFBR3 SPARCL1 IGFBP5 MT1M SRPK1 C1QA LEFTY1 TERF1 DLST H2AX CNTNAP2 PLBD1
EIF5A ANKHD1 LBR KHSRP CCK SERPINA1 PAK1 HMGB2 NEBL IGLL1 MRS2 TRA2B PDSS1 BAX ITM2A LIN28A SLC22A4 PDAP1 AQP1 GNA11 POU5F1P3 MCTP1 CYP4F2
